Gene list: Differentially Expressed Pancreatic Progenitor GSE153806 1
Species: Homo sapiens
Database: Enrichr library RNAseq Automatic GEO Signatures Human
Study: GSE153806
Set type: genes differentially expressed between conditions of a GEO RNA-seq study

Up-regulated or higher (250):
AC004381.8, ACSM3, AK9, ANKRD52, ANKRD54, ANTXR1, ANXA4, AP000349.1, AP000349.2, APLP1, APMAP, APPBP2, AREL1, ARHGEF3, ARSB, ART3, ATF6, ATF6B, ATOSA, ATP10D, ATP6V0E2, ATP7A, B9D1, BICC1, BIRC3,
BTBD9, BTG1, C2orf81, CADM4, CBLN2, CCDC198, CCDC30, CCSER2, CDKN2A, CETN2, CFAP119, CFAP184, CFAP418, CH507-236L23.2, CH507-338C24.2, CHMP3, CHMP4C, CHURC1, CLK1, CLN5, CNTN4, COL2A1, COLGALT2, CPA2, CRIP2,
CYS1, DAZAP2, DCDC2, DCLK2, DCTN3, DENND6A, DICER1, DIS3L2, DKK2, DNAAF3, DNAAF4, DNAI3, DNAI4, DOP1A, DRAM1, ECE1, EFCAB12, EFCAB6, EFCAB7, EFHC1, ELF5, EMC10, ERMAP, ETFRF1, FAM13B,
FAS, FBXO25, FBXW11, FER, FGF9, FNDC3A, FNIP2, FZD1, FZD6, GABRA2, GALNT10, GALNT4, GCOM1, GDF7, GINM1, GLB1L, GLB1L2, GLIS3, GLRB, GLT8D1, GOLGA1, GORAB, GRID1, GSTM3, GTF2B,
HSPA4L, IFNAR1, IFT70A, IFT70B, IFT74, IFT80, IFT88, IGFBP7, ING3, INIP, INS-IGF2, INSIG2, IQANK1, ITGA1, ITGB1, ITIH2, JAG1, KAAG1, KAT2B, KCNIP1, KIAA0319, KIF3A, KIF3B, KIRREL1, KLHL8,
KLRK1, LCOR, LIAT1, LIF, LPAR6, LRRC7, LRTOMT, LYRM1, LYRM2, LZTFL1, MANSC1, MAP2K4, MAPRE3, MARCHF5, MARF1, MCOLN3, MICAL2, MIMS2, MMP11, MNS1, MOXD1, MSANTD4, MYZAP, NCALD, NDN,
NEK10, NME7, NUP62CL, NUTM2B, NUTM2D, ODF2, OTULINL, OXR1, PAK5, PCDH20, PCDHA12, PCDHA2, PCDHGB4, PCGF5, PCSK1N, PDGFC, PDGFRL, PDIK1L, PDX1, PIERCE1, PIGS, PIH1D2, PIK3AP1, PIK3C2G, PLCL1,
PLEKHD1, PLEKHH2, PPP1R13B, PRAF2, PRDM11, PRDM16, PRKACB, PROSER3, PTGER4, PTPRD, PYGO1, RAB11B, RAB36, RABGAP1, RABL2B, RALGAPA1, RASSF9, RB1, RNFT1, ROPN1L, RPS27L, RXRB, SAMD15, SAMTOR, SCAMP4,
SCEL, SCUBE3, SDCCAG8, SEMA3C, SERPINA3, SLC12A2, SLC41A2, SLIT2, SLITRK6, SMYD2, SNAP25, SNAPIN, SNCAIP, SOBP, SORT1, SOWAHA, SOX6, SPA17, SPATA33, SPOP, SV2B, SYT13, TACC1, TBCEL, TCN1,
TCTN2, TEX9, TM4SF4, TM7SF3, TMEM106C, TMEM117, TMEM17, TMEM181, TMEM67, TMPRSS3, TNS3, UBR3, USP47, USP6NL, VEPH1, VPS26A, VPS41, VTI1A, WDR5B, WDR72, WNT7B, ZNF112, ZNF2, ZNF697, ZNF76

Down-regulated or lower (250):
ZNF747, FAM110A, PNMA6A, PHETA2, THOC5, QTMAN, NR6A1, PFKP, TPM3, CCR10, CLDN7, NSD1, MARVELD1, PRPH2, COA7, PRLR, PODXL, CA5BP1, PKP3, CLMB, SFXN4, SCN4A, COA4, SNX8, THEMIS2,
TNFRSF11A, CES3, DOC2A, CUTC, RASL12, IMPDH2, RPS10, KIAA1328, NAALADL1, PPIF, TAC4, CCDC169, API5, SH2D2A, ACAA2, IARS1, DUSP2, PGM1, TFB1M, TTC19, CECR2, TEC, ADM2, AXIN1, SLC39A1,
SIN3B, RPL37A, LDHA, PRR35, RPL9P8, SARDH, MRPL55, CLCN1, TUBA1C, LDHAP4, RP11-231C14.4, THOP1, C17orf107, PARVB, RPS21, PYCR1, FKBP8, EBP, UBE2M, SLC13A4, PGAM1, PNPLA3, ZP3, PPFIA4, CTD-2331H12.5,
LIG3, KRTCAP3, PIR, SLC3A2, HTATIP2, BCKDK, DFFA, RPS18, ACOT1, RPL24, SH3BP1, POLRMT, IGLON5, EIF2B4, RNF4, CCNB1IP1, RASGEF1A, PACSIN1, HVCN1, ZNF354A, SEMA3G, SPTBN2, NFAM1, SLC17A9, SBSPON,
TSSC2, ANXA6, CHRNE, UQCC1, DOCK1, ZNF675, RPS7, TSPO, PYM1, MST1L, HAX1, AMT, SMARCD2, TNNT1, ZCCHC7, ISM2, NME4, TRABD, GRB10, SLC12A8, TNFSF12, MED1, ALDOA, PNMA3, ZYG11A,
NACA, ZFR2, MIIP, COL6A1, ELMO3, NLRP7, RGS9, AC005682.6, PLEKHN1, RNF135, DEF6, MSN, TET1P1, NEK3, SNAI1, CNPY1, IGFBP4, POU6F2, RNF112, EIF2S2, NME3, LHFPL2, IMPA2, HPDL, SYNE4,
IL1A, MYO3B, TRIP6, PRDX1, GJA1, CORO2A, XPOT, ESYT3, EMD, FAM86GP, GALK1, CARMIL2, RP11-61N20.3, OR7E12P, ACOT2, HDDC2, RGS14, MZT2A, ANO10, OPLAH, DNAH14, AK4, ENO1, TOMM7, PLPP7,
SLCO1A2, TET1, THSD4, SACK1G, RENBP, GALNT14, AARS1, SOWAHD, ZNF121, YIF1B, CYP11A1, ASPG, RPL9, AFMID, CARM1, TIMM44, BNIP3, PLIN2, LLNLF-173C4.2, PRSS42P, EGFL7, ACO1, FGD1, TXN, NECAB2,
SLC7A11, RP11-96C23.11, TRPC6, RINL, CAPZB, AK4P1, NAPRT, C19orf81, SVOPL, ZNF320, RPL35, GARS1, DNPEP, PUSL1, PLCB3, FSCN1, RPL8, ZYX, PTPN9, TEX15, ZPR1, RPS27A, ABCB6, ECHDC3, EHD2,
ARRDC2, LENG9, FSTL4, RNF44, SLC49A3, SLC16A1, TPM2, CDIPT, CYC1, CBS, SACK1F, TPI1, SHC1, SLC16A3, VILL, TUBG1, CREBL2, PRRX2, PRSS45P, CRABP2, BAK1, RPL29, AFF1, MAPK3, SEMA4A
